Organism: Homo sapiens
Source: Enrichr library LINCS L1000 Chem Pert Consensus Sigs
Set type: genes differentially expressed after treatment with a drug or compound
Resource: https://maayanlab.cloud/sigcom-lincs/#/Download

Up-regulated or higher (245):
ABCA2, ABCB1, ABCC3, ABCG1, ACKR3, ADAM28, ADAMDEC1, ADGRG2, ADGRG6, ADH1B, ADIRF, ADRA2A, AGR2, AGRN, AKAP7, AKR1B1, AKR1C1, AKR1C2, AKR1C3, AKR7A2, ALDH1A1, AMIGO2, AMOTL2, ANOS1, APBB2,
ARHGEF2, ASNS, ASPH, ATP10A, ATP10B, ATP8A1, ATP8B1, AUTS2, BACE2, BASP1, BCAS1, BICC1, BLNK, BST2, C2CD5, CACNA2D2, CADPS2, CARD10, CASP2, CCL19, CDH17, CEACAM5, CEACAM6, CEACAM7, CFH,
CHRDL1, CLC, CLIC2, CLIC3, CLU, COX7A2, CPB1, CPVL, CREB3L1, CRIM1, CRISP3, CRP, CRYAB, CSNK1G3, CST3, CTSC, CXCL12, CYP4B1, DAB2, DAPK1, DCN, DDIT4, DHRS11, DKK1, DMBT1,
DNAJA3, DNASE1L3, DTX4, EBI3, EDF1, EFEMP1, EGFL6, EIF2S3, EML3, ENO1, ENPP1, EPB41L1, EPB41L3, EPB41L4B, EPYC, FABP4, FAM162A, FEZ1, FGFR3, FIS1, FKBP1B, GALNT12, GAS1, GATA6, GNAS,
GNE, GNG11, GPX2, HDDC2, HERPUD1, HK2, HPGD, HSD17B2, HSPB8, ID1, IDO1, IFI27, IFI44, IFI44L, IFI6, IFIT3, IRF4, ISG15, ITIH5, ITM2A, KANK1, KAZN, KCNE4, KCNJ2, KCNS3,
KLF4, KRT20, LIMA1, LIMCH1, LPAR1, LRRC37A3, LY6E, MAGED1, MAMLD1, MAN2A1, MANSC1, MAST4, MFAP5, MGLL, MN1, MS4A1, MS4A4A, MT1M, MTCL1, MUC2, MX2, NAP1L3, NEFH, NFATC3, NLGN4X,
NNMT, NOP53, NXN, OAS1, OAS2, OLFML3, OSBPL10, PAPSS2, PAX6, PBX1, PCGF2, PCSK1N, PDGFRA, PGAM1, PHACTR2, PHGDH, PIN1, PIP5K1B, PKM, PLAC8, PLCB4, PLCE1, PLLP, PMP22, PNMA2,
PPP1R3C, PPP2R2B, PRDX4, PRKCZ, PROM1, PSCA, PTGDS, PTGER4, PTGIS, PTPRD, PTPRM, PTPRN2, PWP1, PXMP2, RABAC1, RBPMS, RELN, RGS1, RND3, RPS4Y1, RPS6KA2, RSAD2, S100P, SCNN1B, SELENBP1,
SEMA3C, SEMA5A, SIK1, SLC20A1, SLC2A1, SLIRP, SMARCA2, SNX11, SOX11, SPAG16, SPINK1, SPINK4, SRC, SRM, SYNGR3, SYT1, TCF4, TCN1, TFEC, TFF1, TFF3, TGFBR3, TLR4, TMEM47, TMT1A,
TNFRSF21, TOX3, TPBG, TPD52L1, TRIM16, TRIM29, TRIM44, TSPAN13, TWIST1, UGT2B15, UGT2B17, UPK3B, UXT, VCAM1, VGLL3, XYLT1, ZCCHC24, ZEB2, ZIC1, ZNF652

Down-regulated or lower (245):
ACLY, ACSL1, ACSL3, ACTA2, ADAM9, ADH5, AEBP1, ALDH7A1, ANO1, APOC1, AREG, ARG1, ARHGEF3, ARID4B, AZIN1, AZU1, BIK, BPGM, BPHL, BSG, BTG2, CA12, CAMK2N1, CAPZB, CASP10,
CCDC86, CCL2, CCL20, CCL5, CD27, CD99, CDC42, CDC50A, CDSN, CHAC1, CHI3L2, CHP1, CIAO3, CLEC11A, CLIC4, CLPX, CNIH4, CNN1, CNN3, CNOT4, COL15A1, COL6A2, COQ8A, CPM, CRYBG1,
CSRP1, CSRP2, CTNNB1, CTSV, CXCL8, CYP1B1, CYP51A1, DEF8, DHCR7, DIAPH1, DIRAS3, DLK1, DNAJA1, DNAJB1, DNAJB6, DNMT1, DSP, ECT2, EFHD1, EFNA1, EGR1, EGR3, EIF4G1, EIF5A, ELK3,
ELOVL2, ELOVL5, EMP3, ENC1, ENOPH1, EPCAM, EREG, EXOSC4, EYA2, F13A1, F5, FABP7, FADS1, FADS2, FASTKD5, FBXL5, FDPS, FKBP5, FNBP1, FYB1, G0S2, GAL, GAS7, GLA, GLUL,
GOLM1, GREB1, GRK2, HAL, HIPK1, HLA-DQA1, HMGCS1, HSPA1A, HSPA4L, HSPA6, HSPH1, IDH2, IDI1, IFT57, IL27RA, INHBA, INSIG1, IPO13, ITPR1, JPT1, JUN, KIAA0753, KLK10, KLK2, KLK3,
KLK5, KLK6, KLK7, KLK8, KRT15, LCK, LCN2, LEF1, LIMS1, LTB, LTBP1, LTF, LYST, MAOB, MARCKSL1, MED17, MICAL2, MICB, MLF1, MMP1, MMP11, MMP12, MMP7, MPO, MSMB,
MSMO1, MYBPC1, MYO1B, NAMPT, NEK2, NEU1, NFIC, NFKBIB, NINJ1, NPY, NUP85, NXF1, PAGE4, PANX1, PARP2, PARP8, PCYOX1, PHKA1, PIK3C2A, PILRB, PLAU, PLAUR, PLIN2, POU2AF1, PPFIA1,
PRKAR1A, PRKCD, PSTPIP2, PUF60, RAD23B, RAP1A, RASGRP1, RBP1, RCBTB2, RDH11, RESF1, RFC3, RFNG, RGS10, RGS20, RIPK2, RNF167, RORA, SC5D, SCD, SERINC5, SERPINA3, SERPINB7, SERPINE2, SERPINF1,
SFRP1, SFRP4, SHB, SHCBP1, SIRT3, SLC43A3, SORD, SORL1, SPON1, SPR, SPRY4, SPTSSA, SQLE, STAG3, STEAP1, STIP1, STX1A, SUN1, SYNE2, TACSTD2, TAGLN, TARP, TATDN2, THBS4, THEMIS2,
TKT, TM7SF2, TMEM106B, TMEM123, TMEM158, TNFAIP3, TRAPPC3, TREM1, TRH, TSPAN5, TUBB2A, UFM1, USP7, VGLL4, WASHC4, WFDC2, ZC3H13, ZDHHC6, ZNF107, ZNF217

Gene set: SKF-81297
